# Dual Med12 Prc1-Dependent Ncrna-Mediated GSE73352 5

Organism: Mus musculus
Source: Enrichr library RNAseq Automatic GEO Signatures Mouse
Set type: genes differentially expressed between conditions of a GEO RNA-seq study

Up-regulated or higher (250):
1700010I14Rik, 1700013H16Rik, 1700048O20Rik, 9330151L19Rik, Aard, Abca1, Abca5, Acadl, Acsf2, Acsl4, Acta2, Actn2, Adamts1, Antxr1, Anxa3, Ap3b2, Arhgef7, Arrb1, Asic2, Atp1a4, Atp5mf, Atp6v0a1, B2m, Bag2, Bbs7,
Bloc1s6, Brdt, Ca13, Cachd1, Calhm5, Camk1, Card6, Casq1, Ccdc38, Ccn1, Ccnb2, Cda, Cdc14a, Cdc37l1, Cdhr4, Cdo1, Chuk, Ckb, Clcn5, Cmbl, Colec12, Csmd2, Ctbs, Ctsl, Cyp27a1,
Dbn1, Dcaf6, Ddx4, Depdc1a, Dkk3, Dleu7, Dnaaf9, Dnai4, Dtna, Dzip1l, Emx2, Enpp3, Eps15, Erbin, Fam107b, Fam13c, Fam43a, Fbln5, Fbn2, Fgf1, Fgfbp1, Fgfr2, Fkbp10, Fmn1, Folr2,
Fras1, Frmd4b, Fstl1, Fuom, Gabarap, Gabarapl1, Galnt7, Gbp2b, Ginm1, Gm10406, Gm11225, Gm12537, GM20721, Gm3248, Gm3696, Gm38356, Gm5879, Gm650, Gm7334, Gm8623, Gm9174, Gm9385, Golm1, Gpr137b, Gprc5b,
Gpx7, Gstm2, Gstm5, Gstt1, Hebp2, Hecw2, Heg1, Herpud1, Hhip, Hip1, Hmgb3, Hmgn5, Homer2, Hunk, Igsf10, Intu, Irak3, Itm2c, Jam3, Krcc1, Lamp2, Lgals1, Lin7c, Lipg, Litaf,
Lpar6, Lpgat1, Ltap1, Magi3, Manea, Mbd2, Mbnl2, Mlkl, Mme, Mok, Naaa, Napsa, Nceh1, Nckap1l, Ndn, Ndst2, Neo1, Nexn, Nlrp4f, Nme7, Nsg2, Nucb2, Nuggc, Nup62cl, Nxpe4,
Nxt2, Parva, Pax6, Pcsk9, Pde4dip, Pdgfd, Pdlim2, Pgm2, Phyhd1, Pimreg, Pkdcc, Pknox2, Plaat1, Plagl1, Pld4, Plp2rt, Pnma5, Pon2, Pramel3b, Prdx2-ps1, Prr11, Prtg, Ptgr1, Pwwp3b, Rabl6,
Raet1e, Rai1, Rap1a, Rap1gds1, Rcan2, Rcbtb2, Rcsd1, Rdh11, Reep3, Rhoq, Rhox13, Rhox5, Rhox7a, Rin3, Rnf141, Rnf6, Rpl17-ps5, Rpl19-ps10, Rpl9-ps4, S100a13, Scara5, Selenon, Septin10, Serping1, Setbp1,
Sh3bgrl, Sh3glb1, Slc25a24, Slc7a11, Snx33, Snx7, Sohlh2, Sox21, Spart, Spin4, St7, Steap1, Steap3, Sting1, Syde1, Tagln, Tcaf2, Tcf12, Tcl1b2, Tdrd3, Tex11, Tex13b, Tgfb1i1, Thbs1, Thbs2,
Tlcd5, Tlr2, Tm9sf5, Tmem117, Tmem164, Tmem183a, Tmem184c, Tmem47, Tpm1, Trim12c, Trim67, Tubb2a, Tulp3, Ugcg, Usp26, Usp46, Ust, Wls, Wnt7b, Zbtb38, Zeb1, Zfp185, Zfp568, Zfp768, Zfp867

Down-regulated or lower (249):
1500009L16Rik Abcb5 AC125149.3 AC133095.2 AC244694.1 Acan Adgrl1 AF067061 Ak2 Aldoa Alpk2 Alyreffm13 Alyreffm14 Alyreffm15 Alyreffm16 Alyreffm17 Alyreffm3 Alyreffm4 Ankrd22 Ano9 Anxa7 Apol7b Arg2 Arhgap30 Arhgef1
Atg13 Atp6v0a4 B4galnt4 Baz2b BC016579 Brca2 Calhm3 Camta1 Cdc50b Cdc5lrt9 Cdh1 Cdhr1 Cdk8 Cdkl2 Cdkn2a Chrm3 Clcnkb Cmtm4 Cox6c2 Cyp2s1 D1Pas1 Dcdc2a Dcdc2c Dcdc5 Ddi2
Diaph1 Dip2c Dnah7c Dnajc6 Dpysl5 Dsp Dtx1 Dux DUXF1 Duxf3 E2f2 Eef1d Eif1ad13 Eif1ad3 Eif1ad6 Eif1ad8 Eif4a3l1 Eif4a3l2 Elavl3 Elovl6 Hlf Esrp1 Fam78a Fbxo22 Fbxo33
Fig4 Fkbp4 Fmn2 Fpgs Fzd8 Gabra1 Gatad2b Gfod1 Gldc Glrx5 Glt1d1 GM10718 GM10719 GM10800 Gm11847 Gm12183 Gm13034 Gm13040 Gm13228 Gm13835 Gm14391 Gm14399 Gm14407 Gm14443 Gm14681
Gm15280 Gm16332 Gm16478 Gm16503 Gm17383 GM17732 Gm18765 Gm21036 Gm21037 GM21293 Gm21542 Gm21769 Gm3500 Gm45140 Gm4782 Gm4971 Gm5576 Gm5989 Gm6136 Gm7104 Gm7957 Gm8038 Gm8209 Gnai2 Gpx2
Gtsf1l Gxylt1 Hmces Ifrd2 Igfbp4 Itgb3 Itgb7 Kcnh8 Kdm5b L1cam Ldhal6b Ldhc Lef1 Lgals9 Lin28a Lrrc47 Mef2d Mllt6 Mplkipl1 Mreg Mrgprx2 Myb Myof Nav1 Ndufs2
Nfatc2ip Nr4a1 Oaz1-ps Obox4-ps28 Or1e1c Parp1 Pdha2 Pfdn6 Pfkp Ggt1 Pgk1 Phaf1 Plcg2 Pou2f3 Pramel16 Pramel18 Pramel19 Pramel31 Psmd7 Ptk2b Ptpn13 Rasa4 Resf1 Rfng RP24-351P7.8
Rpl10l Rpl39l Rpl6 Rpp25 Rps25-ps1 Rrp1b Sec14l4 Sec31a Sestd1 Sgk3 Sh3gl2 Sigirr Slain1 Slamf1 Slc17a9 Slc1a1 Slc25a16 Slc5a4b Slc6a6 Sp110 Sp110-ps1 Spint2 Spn Srm Stip1
Stox2 Svopl Syngr1 Syt2 Tcf3 Tcstv1a Tcstv1b Tcstv2b Tcstv2c Tcstv5a Tcstv6a Tdpoz3 Tead2 Tet2 Tmc5 Tmc6 Tmem229b Tmem72 Tmem92 Tmprss13 Tnfrsf19 Tnfrsf22 Trim75 Tuba3a Twf2
Ubtfl1 Unc13d Ung Usp17lc Usp17ld Usp28 Vax2 Wnt5a Zbtb44 Zbtb7a Zfhx2 Zfp1003 Zfp652 Zfp951 Zfp977 Zfp978 Zfp993 Zfy1 Zscan4a Zscan4b Zscan4c Zscan4d Zscan4e Zscan4f

Study: GSE73352
